Organism: Homo sapiens
Source: ChEA3 benchmark signatures
Content: genes that go up after a single transcription factor is knocked out, knocked down or overexpressed (GEO study)

Genes (223):
ABCC3 ACTB ACTG1 ACTN4 ADAM15 ADGRG1 AGR2 AGRN AHNAK AKAP9 ALDOA ALS2CL ANKRD11 ANKRD36C ANKRD9 ANPEP ANXA1 ANXA2 ARID1A ATXN2L AZGP1 B2M BAG6 BCL9L BICDL2
BLOC1S6 CALM3 CALML5 CAPG CAPN1 CAPN2 CAPNS1 CASP14 CCNL2 CD24 CDK5RAP3 CEACAM5 CEACAM6 CEP170B CLDN4 CLDN7 CLSTN1 COTL1 CRABP2 CRIP2 CRYBG2 CSNK1E CTSD CX3CL1 CXCL16
DHRS3 DMPK DNM1 DNM2 DVL3 DYNC1H1 ECHDC2 EEF1D EIF3CL ELOVL1 EML2 EMP1 ENO1 EPHA2 EPPK1 EZR FAM157A FAM219A FLNA FSCN1 FURIN FXYD5 GABRE GAPDH GDI1
GGA1 GIPC1 GTF2IP20 GUSB HDGF HLA-A HLA-B HLA-C HMCN2 HMGA1 HSP90AA1 HSPA5 HSPG2 IGFBP3 IGFBP5 INF2 IQGAP3 IRF2BPL ITGB4 JUND JUP KLF6 KRT16 KRT18 KRT19
KRT7 KRT8 LAMA5 LCN2 LENG8 LIMK1 LLGL2 LMNA LTBP3 LTBP4 MAFK MALL MAP7D1 MAST2 MAZ MGLL MGRN1 MICALL2 MKNK2 MMP15 MORC4 MROH1 MSLN MT-ATP6 MT-ATP8
MT-ND4 MT-ND6 MTCO1P12 MUC1 MUC16 MUC20 MUC4 MXRA5 MYH7B MYL12A NBL1 NFE2L1 NFIC NIBAN2 NKTR NPIPA1 NPIPB3 NPIPB5 NR2F6 NRBP2 OGDH PABPC1 PFKP PGGHG PGK1
PIGT PILRB PKD1 PKM PLD3 PLEC PLOD1 POLR2J3 PPP1R13L PRRC2C PRSS8 PTK6 QSOX1 RANGAP1 RHBDF1 RNF10 S100A10 S100A11 S100A6 SACK1E SACK1H SAPCD2 SCAF1 SCNN1A SERINC2
SETD5 SEZ6L2 SH3GLB2 SHB SLC1A5 SLC2A1 SLC2A4RG SLC5A6 SLC6A9 SLC7A5 SLC9A1 SNRNP70 SOD2 SPINT2 SRRM1 SRRM2 SRSF11 SRSF4 SSPOP ST14 SUN2 SYCP2 SYNE2 TACSTD2 TCF25
TLE5 TM4SF1 TMBIM1 TMEM184B TMEM63A TMSB4X TNC TNK2 TNRC18 TPM4 TRIM56 TRIOBP TSHZ2 TTYH3 TXNIP UBR4 VEGFA VTCN1 WNK2 YBX1 YBX2 ZMIZ2 ZNF316

Experiment: STAT3 SIRNA HCC70 HUMAN GSE85579 RNASEQ UP
